Gene list: LAMA1
Organism: Homo sapiens
Source: Harmonizome dataset CM4AI KOLF21J CRISPRi Gene Perturbation Atlas
Set type: gene perturbation
Association: gene-gene perturbation associations by differential expression of gene A following perturbation of gene B
Measurement: gene expression by RNA-seq
laminin, alpha 1. This gene encodes one of the alpha 1 subunits of laminin. The laminins are a family of extracellular matrix glycoproteins that have a heterotrimeric structure consisting of an alpha, beta and gamma chain. These proteins make up a major component of the basement membrane and have been implicated in a wide variety of biological processes including cell adhesion, differentiation, migration, signaling, neurite outgrowth and metastasis. Mutations in this gene may be associated with Poretti-Boltshauser syndrome. [provided by RefSeq, Sep 2014] (NCBI Entrez Gene Database, 284217)

Increased expression (259):
SELPLG, TM4SF20, TNFSF15, ATXN1, C8orf48, NME5, SPIDR, SKOR2, GJB1, AADACL4, PTH2, DDN, ECEL1, NCF4, NECAB2, SLC5A9, GPR162, LIPH, IZUMO3, CELF6, PLIN1, TXNDC8, TEX13A, SERPINE3, NOL3,
ASB17, MUSK, BFSP2, PTGS1, PTGS2, VCX, ITGB1BP2, AIPL1, SPACA4, TPPP, GPAT2, IL18R1, S100A5, TMEM82, PRSS36, ASPG, HCRTR2, UBE2U, NRROS, GCKR, RGL4, ABCG4, MGARP, C9orf152, KIAA2012,
MIXL1, CD274, TBC1D3I, GRAMD1B, LTB4R2, VN1R1, FIMP1, SLC2A5, ASB4, TTR, C15orf62, SDR16C5, DYNAP, AVPR1B, GOLGA6L7, KASH5, SAXO4, TMA7B, CFAP97D2, INSYN1, CTXND1, SPAAR, GLYATL1B, DEFB131B, DIPK1C,
RTL5, GTSF1, PLB1, GSC, CHRD, NXPE2, NXPE1, PCDHB10, PRB2, PKNOX1, ZNF98, MCEMP1, SYCP2, KLHL35, HPR, DRC5, FCER2, CCR9, CDSN, PIWIL1, MC1R, GZMM, IL5, SIM2, NPIPB9,
SLC22A25, CATSPER4, ZNF582, ERAP2, DYDC1, MAEL, TRADD, SLC6A13, LST1, GH2, C22orf42, PATE2, RNF224, BCO1, FGF18, GLT6D1, OR14A16, TCF21, P2RX2, SST, LAIR1, CALHM3, OR56A4, OXGR1, MYF6,
TFAP2A, NPIPB15, ADORA3, DYTN, NANOGNB, ESAM, CPZ, COL17A1, CDC20B, OR14K1, IER5L, ACSM5, ASAH2, ASTL, GALNT5, GPR68, DBH, VPREB3, CDH22, KCNA7, CD34, NPY2R, HIGD1C, DRC1, CYSRT1,
STRC, MB, ITGAM, CST1, ZNF648, ANKRD53, BCL2L15, ZGLP1, ITGB3, ABCB1, PRR35, GRAPL, SYNGR4, HTR1B, C2CD2L, OR51I2, LY9, ZNF287, TOMM40L, ALDH2, PCYOX1L, BCR, UBE2D4, TERT, USP4,
HIF1A, RAB39B, IPMK, PTGR3, CCDC86, ZC3HAV1, CBX8, PSMB1, ENY2, KCNT2, SLC35A5, PER3, GANAB, MACROH2A2, CEP112, ACAN, KCTD1, LIN37, CYP26A1, SPATS1, TUBA1C, NPIPA6, VKORC1L1, CIBAR1, ZNF514,
GBGT1, ACTL6B, TTLL9, C4orf50, RNF144B, POLR2D, SUPT16H, TIMP2, PSMB10, LAS1L, BPNT1, HSPA2, PHF3, MTHFD1L, ZDHHC22, PFDN2, UBE2I, NEFH, ACADVL, PSORS1C2, SCIMP, RBM20, ZBTB42, CCAR1, HSPA9,
C1QTNF1, HAUS1, CYGB, TIE1, APOB, SSNA1, PIGK, YEATS4, CAMTA1, PCDHB5, BAP1, UTP6, ARPC1A, CCDC148, EIF3L, SF3B1, HMG20A, DHODH, INPP5D, TRAK1, PCNX4, NDUFB2, ARHGAP9, OXTR, CCDC73,
LYPLA1, SLC9A5, ARK2C, HS6ST2, PRKAR2B, MFSD2B, DPY19L4, VPS13A, CREBL2

Decreased expression (134):
- IGFBP6 (insulin like growth factor binding protein 6)
- COL6A3 (collagen type VI alpha 3 chain)
- CACNA1G (calcium voltage-gated channel subunit alpha1 G)
- PRSS27 (serine protease 27)
- ZNF615 (zinc finger protein 615)
- SERPINF2 (serpin family F member 2)
- TMEM130 (transmembrane protein 130)
- HTR1E (5-hydroxytryptamine receptor 1E)
- SP1 (Sp1 transcription factor)
- PMP22 (peripheral myelin protein 22)
- LAMA1 (laminin subunit alpha 1)
- DHFR2 (dihydrofolate reductase 2)
- DGCR6L (DiGeorge syndrome critical region gene 6 like)
- GTF2IRD2 (GTF2I repeat domain containing 2)
- SLC66A2 (solute carrier family 66 member 2)
- BEND5 (BEN domain containing 5)
- MYO15A (myosin XVA)
- R3HCC1L (R3H domain and coiled-coil containing 1 like)
- GIT1 (GIT ArfGAP 1)
- MMP19 (matrix metallopeptidase 19)
- PTGDR (prostaglandin D2 receptor)
- NOXRED1 (NADP dependent oxidoreductase domain containing 1)
- ACKR3 (atypical chemokine receptor 3)
- CD38 (CD38 molecule)
- CHAD (chondroadherin)
- ANPEP (alanyl aminopeptidase, membrane)
- SHBG (sex hormone binding globulin)
- IFI16 (interferon gamma inducible protein 16)
- TNNI1 (troponin I1, slow skeletal type)
- H4C6 (H4 clustered histone 6)
- NAA80 (N-alpha-acetyltransferase 80, NatH catalytic subunit)
- CATSPER3 (cation channel sperm associated 3)
- SPOCK2 (SPARC (osteonectin), cwcv and kazal like domains proteoglycan 2)
- CHRNG (cholinergic receptor nicotinic gamma subunit)
- ZNF491 (zinc finger protein 491)
- UGT1A8 (UDP glucuronosyltransferase family 1 member A8)
- SMIM47 (small integral membrane protein 47)
- COL15A1 (collagen type XV alpha 1 chain)
- NCCRP1 (NCCRP1, F-box associated domain containing)
- PRSS53 (serine protease 53)
- LCN2 (lipocalin 2)
- EFCAB8 (EF-hand calcium binding domain 8)
- KLHL10 (kelch like family member 10)
- ERICH6B (glutamate rich 6B)
- TM4SF19 (transmembrane 4 L six family member 19)
- EMILIN1 (elastin microfibril interfacer 1)
- GIPR (gastric inhibitory polypeptide receptor)
- LRRC36 (leucine rich repeat containing 36)
- BEAN1 (brain expressed associated with NEDD4 1)
- KDSR (3-ketodihydrosphingosine reductase)
- FAM222A (family with sequence similarity 222 member A)
- C16orf89 (chromosome 16 open reading frame 89)
- NPR1 (natriuretic peptide receptor 1)
- RFNG (RFNG O-fucosylpeptide 3-beta-N-acetylglucosaminyltransferase)
- B3GLCT (beta 3-glucosyltransferase)
- C1orf56 (chromosome 1 open reading frame 56)
- CHST11 (carbohydrate sulfotransferase 11)
- SEPTIN5 (septin 5)
- TMC4 (transmembrane channel like 4)
- MED16 (mediator complex subunit 16)
- FLOT1 (flotillin 1)
- SMAD1 (SMAD family member 1)
- DHX40 (DEAH-box helicase 40)
- PRR15 (proline rich 15)
- SLC16A13 (solute carrier family 16 member 13)
- RP1L1 (RP1 like 1)
- PCDHA4 (protocadherin alpha 4)
- TBC1D25 (TBC1 domain family member 25)
- CHTF18 (chromosome transmission fidelity factor 18)
- SUN1 (Sad1 and UNC84 domain containing 1)
- MPPE1 (metallophosphoesterase 1)
- ESYT3 (extended synaptotagmin 3)
- MADCAM1 (mucosal vascular addressin cell adhesion molecule 1)
- GID4 (GID complex subunit 4 homolog)
- HAAO (3-hydroxyanthranilate 3,4-dioxygenase)
- TONSL (tonsoku like, DNA repair protein)
- SLC31A1 (solute carrier family 31 member 1)
- RFT1 (RFT1 glycolipid translocator homolog)
- INMT (indolethylamine N-methyltransferase)
- SPTBN4 (spectrin beta, non-erythrocytic 4)
- KLB (klotho beta)
- HPSE2 (heparanase 2 (inactive))
- TLL2 (tolloid like 2)
- PDSS2 (decaprenyl diphosphate synthase subunit 2)
- HSD17B7 (hydroxysteroid 17-beta dehydrogenase 7)
- CSRNP3 (cysteine and serine rich nuclear protein 3)
- CDC14B (cell division cycle 14B)
- ZNF681 (zinc finger protein 681)
- PRKAB1 (protein kinase AMP-activated non-catalytic subunit beta 1)
- LANCL1 (LanC like glutathione S-transferase 1)
- MYLIP (myosin regulatory light chain interacting protein)
- TJP3 (tight junction protein 3)
- UQCC4 (ubiquinol-cytochrome c reductase complex assembly factor 4)
- GPSM2 (G protein signaling modulator 2)
- MRPL4 (mitochondrial ribosomal protein L4)
- GIGYF2 (GRB10 interacting GYF protein 2)
- ASTN1 (astrotactin 1)
- PDGFRB (platelet derived growth factor receptor beta)
- KIF25 (kinesin family member 25)
- UBAP2 (ubiquitin associated protein 2)
- APOOL (apolipoprotein O like)
- RAB9A (RAB9A, member RAS oncogene family)
- ZNRF1 (zinc and ring finger 1)
- C12orf56 (chromosome 12 open reading frame 56)
- ZNF469 (zinc finger protein 469)
- XG (Xg glycoprotein (Xg blood group))
- DOC2B (double C2 domain beta)
- KNOP1 (lysine rich nucleolar protein 1)
- H3C12 (H3 clustered histone 12)
- MFSD8 (major facilitator superfamily domain containing 8)
- HILPDA (hypoxia inducible lipid droplet associated)
- PKLR (pyruvate kinase L/R)
- GLIPR1L1 (GLIPR1 like 1)
- RB1CC1 (RB1 inducible coiled-coil 1)
- PDGFB (platelet derived growth factor subunit B)
- HFE (homeostatic iron regulator)
- SMC5 (structural maintenance of chromosomes 5)
- THBS2 (thrombospondin 2)
- MRNIP (MRN complex interacting protein)
- TRAPPC2 (trafficking protein particle complex subunit 2)
- SARS2 (seryl-tRNA synthetase 2, mitochondrial)
- YAF2 (YY1 associated factor 2)
- KBTBD12 (kelch repeat and BTB domain containing 12)
- RPL36 (ribosomal protein L36)
- CLMB (calcimembrin)
- NFKB2 (nuclear factor kappa B subunit 2)
- PTCH2 (patched 2)
- CIRSR (corepressor of RBPJ and splicing regulator)
- FMO5 (flavin containing dimethylaniline monoxygenase 5)
- PTPN14 (protein tyrosine phosphatase non-receptor type 14)
- FUNDC1 (FUN14 domain containing 1)
- KLHL20 (kelch like family member 20)
- ZNF846 (zinc finger protein 846)
- MINDY1 (MINDY lysine 48 deubiquitinase 1)
